Organism: Homo sapiens
Source: CM4AI KOLF21J CRISPRi Gene Perturbation Atlas, Harmonizome

Up-regulated genes (284):
DCAF11 FAM3D C2orf81 KCNK15 ZC3H12B TIMM17B NCCRP1 SLC22A7 EVA1B TUBB1 TAS2R3 SCRG1 NME8 ENO4 OR14A16 TAF1B GPS2 CFAP45 GJB1 APOL6 WDR3 AKR1C2 RELL2 CFAP157 BTNL2
IL17B LOC124906010 CSF1 ZFP37 THEM6 ALAS2 FOXC1 GPR162 VN1R1 KCNK12 KCND3 MYH7B DUSP3 TACR1 EPAS1 CEMP1 LCP1 APBB1IP TM4SF19 ST6GALNAC1 LRRIQ3 BMX UBE2Q2 CCDC194 PCDHGA12
TCIRG1 ERAS ATP8B3 MON1A PLAC1 TXNIP P2RY12 LOC124903233 OPTC CLEC7A B3GALT2 TTC29 YDJC RBPMS2 CAGE1 EME2 THSD1 CACNA1S NKX3-1 CD209 TRIM11 CYP3A43 CORO6 PLA2G5 C1QTNF9
CA9 BIRC7 PSEN2 PYDC1 PTGDS DCDC2B ALOX12B VSTM4 ETV7 ARSH PTCRA ATAD3C TLE6 DMP1 PDE11A PCDHGA4 CHADL ASB18 RPA4 MPDZ CLEC6A FBXO40 TMEM82 SLC22A9 POLR3C
GABRB2 MTFR2 CELA1 TDRD1 WFDC6 IGFL3 AKR1D1 CD6 FOSL2 SHE MACROH2A2 DZIP1L SLC16A12 RPTOR GBA1 SLC38A6 BPIFB4 AQP3 TRIM15 UBE4B TAFA3 SLC39A13 GALNTL6 HTR3A GAREM2
CATSPERD ENGASE DNAH12 TXLNB MITD1 BAIAP3 DHH PTGS2 MIA2 NYNRIN SPINK8 MCOLN3 SERPINC1 BHMT NACAD HFE CRIP2 YPEL3 SMARCA4 ATP2B2 AQP5 LOC122526780 FKBP14 CD300A F13B
SMPD3 BCL2L10 AMHR2 GSTT2 UBE2S TM6SF2 NKX2-4 DUSP9 TMEM187 SMTNL1 SLC30A10 APOC1 GOLGA6C IL32 SMIM36 SIRT3 ZNF233 ABRA C1QL3 ASIC3 REP15 PPP1R36 KIFC1 ZFP64 SERPINA11
FNDC11 ATPAF1 GPC6 PNPLA7 PCDHB10 GNAT3 INSYN1 SPACDR CCDC70 GALK2 KRT222 CDX4 BRD1 GDF6 P2RY6 FEM1B CD300LF HDHD2 PTPRD RUNX3 TF TCEA3 MPPED1 CIAO1 SLC39A5
KCNJ2 APOBEC3H SLC16A11 ZNF554 NFAM1 TCAP ISLR CACNA1B ATF5 HSD17B8 SELE TLCD2 ENKUR LCT TMEM236 GPR78 THPO ABCC1 GATA5 MCRS1 RPL3L NHLRC4 RORC MEIS1 ANKRD55
XPNPEP2 ABHD1 MUCL3 PRELP RASD1 TP73 PI4KB FMO3 SGCG MRPS34 IPO7 MRPS5 AP3D1 SLC5A11 SLC16A4 ENTPD3 CCR3 C3orf52 PCSK2 ARR3 HHATL FKBP1C PEX12 SYTL5 GOLPH3L
BHLHE40 OVGP1 GSTM2 ARHGAP15 OTUD6A ZNF521 ANPEP CYP27B1 MSANTD1 TNNI3K DCUN1D3 TGFB2 ZNF503 FMO2 ADAP1 GIMD1 SULT1A3 CAMTA1 ZNF658 CORIN PCDHGB6 STOML1 FAM229A ALK SV2B
ASB10 MPIG6B SLC2A7 ADGRD1 C1orf105 ANKDD1B GNAT2 ACOT9 NINJ2

Silenced gene: ZC3HAV1
